PRDX4
Homo sapiens, Harmonizome dataset LINCS L1000 CMAP CRISPR Knockout Consensus Signatures

peroxiredoxin 4. The protein encoded by this gene is an antioxidant enzyme and belongs to the peroxiredoxin family. The protein is localized to the cytoplasm. Peroxidases of the peroxiredoxin family reduce hydrogen peroxide and alkyl hydroperoxides to water and alcohol with the use of reducing equivalents derived from thiol-containing donor molecules. This protein has been found to play a regulatory role in the activation of the transcription factor NF-kappaB. [provided by RefSeq, Jul 2008] (NCBI Entrez Gene Database, 10549)

Link: https://ncbi.nlm.nih.gov/gene/10549
Set type: gene perturbation
Association: gene-gene associations by differential expression of gene A following perturbation of gene B
Measurement: gene expression by L1000 assay

Increased expression (249):
PCP4, NTS, DACH1, ZBTB18, HS2ST1, TMSB15A, INSIG1, FADS1, SLC3A1, AKR7A2, MAP7, RPS4Y1, SCD, AKAP8, PRDX2, RAPSN, TSPAN12, PRPF4, CDC42EP3, SLC37A4, DDAH1, NACC2, PAN2, CPB1, DEGS1,
FAM13A, NR2F1, LGR4, TPSAB1, AGR2, AKR7A3, NBPF10, PRKAR2B, MEIS2, ARHGAP29, TFPI2, LMNB2, RERE, DPP4, KIF20A, CDC25B, COLEC12, HOXC6, ZBTB20, GREM1, MRPS2, PDGFRA, CIT, HMGB3, FASN,
DHFR, TBL1X, CBX5, RXRA, ACAT2, PPP3CA, PDE10A, PRUNE2, CCNF, DPYSL3, EXPH5, ABCC4, CDC7, SLC35E2B, HELLS, KIF18B, PRKDC, DPYD, SKP2, GUSB, NECTIN3, HNRNPA3, ADCY1, IPO9, ID1,
NMU, SLC7A8, ESPL1, DHCR24, NID2, PTP4A2, IMPA2, FOXF1, KCNN2, ACSM3, PRRC2A, TMEM158, SLC4A4, FEN1, RTN3, PRKCA, NAV2, TOP2A, DAPK1, PER3, HDAC4, NOTCH2, GATA2, TGFB1, INPP5A,
BASP1, MAP3K5, NID1, CBX3, SORL1, CD300A, CD46, NPM3, PTPRN2, NUP210, LMNB1, ARID1A, TARDBP, SUCLG2, PWWP3A, GPM6A, SPARC, PLCB3, DNMT1, COL4A3, MSANTD2, SDHAP1, DNAJA3, MSH6, CROCCP2,
APBA2, HNRNPA2B1, MAZ, SRRM1, ARNT2, NCOA2, CCDC92, LRIG1, PAXIP1, TSPAN4, FBN2, CXCL9, POLE2, FSTL1, MID1, POLD2, PPA2, SALL2, CCP110, PBX1, RRS1, STON1, ICMT, CHST2, MMP2,
CD320, TYMS, SAMSN1, ATP1B1, EML3, MACROD1, EPHB2, PTGIS, ADARB1, SC5D, FAM149A, LUC7L3, TRMT5, CYP2B6, TMEM63A, APLP2, FARP1, SLIT2, SDHA, PXMP2, BGN, PPP1R26, PSRC1, GTSE1, VCAN,
GPSM2, TMPRSS4, PRKACB, ACAD8, CTBP2, PAFAH1B1, FUBP1, EPHX2, TUBGCP3, GOLGA8A, TOB1, NRGN, TNIK, IFRD2, AGAP1, YKT6, NELFB, ZZEF1, SUOX, MDFIC, SRSF4, USP48, HNRNPH3, RCAN2, SIRT3,
LEPR, OIP5, ZMIZ1, ADCY9, NUCKS1, PCDH9, CPSF7, CCNL2, REG1A, SSBP2, NBL1, ELOVL6, CCNB2, MDC1, TLN1, P3H2, MN1, NUSAP1, SKIC2, DKK3, FAM120A, KANK2, RACGAP1, LAMA5, NIPSNAP2,
SNX1, NSMF, LSS, CPSF1, NOTCH2NLA, ITGA8, SGSM2, RAD21, HNRNPR, KAZN, PBX3, TADA2A, TBXAS1, SPAG5, MLEC, SRP9, ANPEP, NREP, SHMT1, DCXR, MAN1A2, COL1A2, ST18, SLC6A8

Decreased expression (250):
IFI27, AKR1B10, CXCL8, GAPDH, KRT17, KRT14, CSTA, ISG20, SLPI, CXCL13, S100A7, KRT15, S100A9, CCL20, ATF3, KRT5, GPRC5A, KRT13, PI3, CDKN1A, KRT16, CD59, LTF, COG7, KRT6A,
AMDHD2, RELB, ATP6V1D, RCAN1, TM4SF1, CXCL5, SERPINA3, SERPINB5, GABRP, HSPA1A, HSPH1, SPRR1B, CRYAB, AKR1C2, S100A8, DEPP1, CLTB, ISG15, LY6D, MAP1LC3B, CSTB, SPRR3, KYNU, LAMC2, FABP7,
TNFAIP3, S100A2, SLC2A1, IL1RN, TACSTD2, EMP1, SERPINA5, HMOX1, EGR2, KLF6, MIA, KRT6B, PHF11, GABARAPL2, PCOLCE2, COG5, IFIT1, HSP90AA1, DEFB1, RHCG, PLIN3, MYBPC1, RRAGA, SLC6A14, ZMAT3,
CHEK2, TNFRSF12A, TENT5A, GPNMB, CHI3L2, XIC, MAL, CDH1, S100P, PTK2, MVP, DHRS2, FHL2, CYP1A1, C1S, DNAJB1, IFIT3, CIAO3, STX7, BCL2A1, FABP4, SPRR1A, KRT23, FXYD3, SCEL,
CYP1B1, PMAIP1, UBFD1, DRC9, IFI44L, RFTN1, LYPD3, DSP, SELE, TP53I3, NAB1, HOPX, C3, HLA-DQA1, HACD1, CYB5R1, PALLD, ATP6V1H, SP110, IRF6, MT1X, CTSD, LITAF, GPM6B, STX12,
SPIB, MREG, IL32, KLK10, KRT81, TNNC1, YPEL5, AKR1C1, GPR87, TRIM16, SPINK5, AIM2, ARPC1B, XPO7, SERPINB8, CSRP1, H2AC6, NMB, JUNB, SRPX2, KLF4, MCL1, DEFB4A, TIPARP, LAMB3,
IL1R2, CLCA4, ANXA2P2, PRSS23, POLDIP2, IKBKE, CEBPB, NR0B1, F3, ALOX5AP, IFI16, RNASET2, GDI2, ABCG2, TIGAR, MAFF, HOMER1, ADH1B, IFIH1, DDIT4, SAT1, AK4, ATP6V0E1, CRCT1, ASNS,
SFN, TNIP1, GCNT3, RRAGD, CCN2, SERPINB1, ALDH5A1, NEU1, BIRC3, BTG3, CEACAM1, LTB, VLDLR, OASL, ISLR, TRIM38, SAMD9, MALL, MGMT, IFNGR1, PPP1R15A, IL1A, ETHE1, PKP1, LCMT1,
ARMCX3, DKK1, NR4A3, ATP6V1E1, RBMS1, MED6, P4HA2, LY96, SCRG1, P2RY14, ADAT1, WSB2, GALNT1, CRABP2, ADA, JUP, TEX10, LYRM4, MX1, TMEM140, COQ10B, C1orf54, HSPD1, OPTN, AHSA1,
SERPINB3, ACTA2, DSG3, TCL1A, KLF2, SNX3, GCLM, NRBF2, B4GALT4, ABHD4, KDSR, RPP40, FAS, DUOX1, SLC75A1, COPS7A, PLEK2, RSAD2, EGR1, AKIRIN1, PLP1, TRIM29, RRAD, PSEN1, MSX1
